# rosiglitazone mus musculus gpl81 gds1808 chdir

Organism: Mus musculus
Source: Enrichr library Drug Perturbations from GEO 2014
Set type: genes differentially expressed after treatment with a drug or compound
Resource: http://www.ncbi.nlm.nih.gov/geo/

Up-regulated or higher (85):
- Aco2 (aconitase 2, mitochondrial)
- Actg1 (actin, gamma, cytoplasmic 1)
- Adh1 (alcohol dehydrogenase 1 (class I))
- AI841270
- Akr1a1 (aldo-keto reductase family 1, member A1)
- Aldh1a1 (aldehyde dehydrogenase family 1, subfamily A1)
- Ambp (alpha 1 microglobulin/bikunin precursor)
- Apoc2 (apolipoprotein C2)
- Arl6ip1 (ADP-ribosylation factor-like 6 interacting protein 1)
- Atp5c1-ps (ATP synthase, H+ transporting, mitochondrial F1 complex, gamma polypeptide 1, pseudogene)
- Bhmt (betaine-homocysteine methyltransferase)
- C4bp (complement component 4 binding protein)
- Ca3 (carbonic anhydrase 3)
- Cisd1 (CDGSH iron sulfur domain 1)
- Comt (catechol-O-methyltransferase)
- Cox6a1 (cytochrome c oxidase subunit 6A1)
- Cox7c (cytochrome c oxidase subunit 7C)
- Cpt1a (carnitine palmitoyltransferase 1a, liver)
- Scp2 (sterol carrier protein 2, liver)
- Cyp1a2 (cytochrome P450, family 1, subfamily a, polypeptide 2)
- Cyp2a5 (cytochrome P450, family 2, subfamily a, polypeptide 5)
- Cyp2f2 (cytochrome P450, family 2, subfamily f, polypeptide 2)
- Cyp3a13 (cytochrome P450, family 3, subfamily a, polypeptide 13)
- Cyp4a12b (cytochrome P450, family 4, subfamily a, polypeptide 12B)
- Cyp4v3 (cytochrome P450, family 4, subfamily v, polypeptide 3)
- Cyp8b1 (cytochrome P450, family 8, subfamily b, polypeptide 1)
- Dnaja1 (DnaJ heat shock protein family (Hsp40) member A1)
- Enpp2 (ectonucleotide pyrophosphatase/phosphodiesterase 2)
- Ephx1 (epoxide hydrolase 1, microsomal)
- Errfi1 (ERBB receptor feedback inhibitor 1)
- Esd (esterase D/formylglutathione hydrolase)
- Fdx1 (ferredoxin 1)
- Fkbp8 (FK506 binding protein 8)
- Fmo5 (flavin containing monooxygenase 5)
- Gabarapl1 (GABA type A receptor associated protein like 1)
- Gm14539 (predicted gene 14539)
- Gsta2 (glutathione S-transferase, alpha 2 (Yc2))
- Gsta3 (glutathione S-transferase, alpha 3)
- Gstm1 (glutathione S-transferase, mu 1)
- Gstm3 (glutathione S-transferase, mu 3)
- Gstp1 (glutathione S-transferase, pi 1)
- Gstz1 (glutathione transferase zeta 1 (maleylacetoacetate isomerase))
- H2-K1 (histocompatibility 2, K1, K region)
- H2-K2 (histocompatibility 2, K region locus 2)
- H2-Q10 (histocompatibility 2, Q region locus 10)
- Hamp (hepcidin antimicrobial peptide)
- Herpud1 (homocysteine-inducible, endoplasmic reticulum stress-inducible, ubiquitin-like domain member 1)
- Hpx (hemopexin)
- Hsd17b4 (hydroxysteroid (17-beta) dehydrogenase 4)
- Hsp90aa1 (heat shock protein 90, alpha (cytosolic), class A member 1)
- Ifi27 (interferon, alpha-inducible protein 27)
- Ifitm3 (interferon induced transmembrane protein 3)
- Igkv6-23 (immunoglobulin kappa variable 6-23)
- Iigp1 (interferon inducible GTPase 1)
- Inmt (indolethylamine N-methyltransferase)
- Itgb1 (integrin beta 1 (fibronectin receptor beta))
- Jund (jun D proto-oncogene, AP-1 transcription factor subunit)
- Krt18 (keratin 18)
- Krt8 (keratin 8)
- Lamp1 (lysosomal-associated membrane protein 1)
- Lgals9 (lectin, galactose binding, soluble 9)
- Ly6e (lymphocyte antigen 6 family member E)
- Mia2 (MIA SH3 domain ER export factor 2)
- Mug1 (murinoglobulin 1)
- Mug3-ps (murinoglobulin 3, psuedogene)
- Mup4 (major urinary protein 4)
- Myl12b (myosin, light chain 12B, regulatory)
- Ndufb5 (NADH:ubiquinone oxidoreductase subunit B5)
- Ndufs6 (NADH:ubiquinone oxidoreductase core subunit S6)
- Nherf1 (NHERF family PDZ scaffold protein 1)
- Orm2 (orosomucoid 2)
- Plk3 (polo like kinase 3)
- Ptp4a1 (protein tyrosine phosphatase 4a1)
- Scd1 (stearoyl-Coenzyme A desaturase 1)
- Sdhd (succinate dehydrogenase complex, subunit D, integral membrane protein)
- Serpina3c (serine (or cysteine) peptidase inhibitor, clade A, member 3C)
- Serpind1 (serine (or cysteine) peptidase inhibitor, clade D, member 1)
- Slc10a1 (solute carrier family 10 (sodium/bile acid cotransporter family), member 1)
- Sqstm1 (sequestosome 1)
- Tmem176a (transmembrane protein 176A)
- Ubb (ubiquitin B)
- Ubc (ubiquitin C)
- Ugdh (UDP-glucose dehydrogenase)
- Uqcr10 (ubiquinol-cytochrome c reductase, complex III subunit X)
- Uqcrq (ubiquinol-cytochrome c reductase, complex III subunit VII)

Down-regulated or lower (100):
Cyp2c69, Pigr, Rpl28, Ptma, Ftl1-ps2, Stard10, Rdh7, Cyp2e1, Oaz1-ps, Rpl41, Apoe, Serpina1d, Proc, Vkorc1, Itih2, Rps16-ps2, Igfbp2, Rps18-ps6, Ndrg2, Vtn, Mup19, Rpl13, Wfdc21, Qdpr, Vnn1,
Cd1d2, Ahsg, Hbb-bs, Acadm, Serpina1c, Cdo1, Rps10, Cyp2b9, Aldh2, C3, Cfhr1, Hmgcs2, Gapdh, Fgg, Rps24, Hal, Sod1, Ephx2, Rack1, Sult2a2, Tpt1, Alb, F2, Itih3, Cyp3a11,
Cyp2d26, Rpl27a, Pcx, Eef2, Rps28, Dbi, Ahcy, Cebpa, Nr1i3, Eef1a1, Gm12191, Tmem205, Pzp2, Rpl10, Adipor2, Apoa1, Ldha, Serpinf1, Chchd10, Mt2, Plg, Fabp1, Rpl36, Hmgcl, Serpinf2,
Cpt2, Ces1c, Apoa5, Itih4, Fbp1, Rpl19, Acaa2, Gc, Apcs, Atf5, Elovl5, 102098_AT, Lcat, Actb, Apoc1, Rbp4, Cyp3a16, Rgs16, Acaa1b, Rps2, Serpinc1, Prdx6b, Lrg1, Rplp1, Cyp4a14

Study: GDS1808
